Markers Present In L6b Rgs12 Glutamatergic Neurons PMID26727548
Mus musculus, Enrichr library HDSigDB Mouse 2021

Study: PMID:26727548
Set type: gene signatures collected for Huntington's disease research
Resource: https://www.hdinhd.org/

Genes (10):
- Adgrg6 (adhesion G protein-coupled receptor G6)
- Nxph4 (neurexophilin 4)
- Cplx3 (complexin 3)
- Ccn2 (cellular communication network factor 2)
- Lman1l (lectin, mannose-binding 1 like)
- Cidea (cell death-inducing DNA fragmentation factor, alpha subunit-like effector A)
- Ly6g6e (lymphocyte antigen 6 family member G6E)
- Sla (src-like adaptor)
- Clic5 (chloride intracellular channel 5)
- Arhgap25 (Rho GTPase activating protein 25)
